# SYK knockdown 96h MCF7

Organism: Homo sapiens
Source: Enrichr library L1000 Kinase and GPCR Perturbations
Set type: genes differentially expressed after knockdown, knockout, mutation or overexpression of the named gene
Resource: https://clue.io/

Up-regulated or higher (300):
ABCB9, ABI3BP, ACTB, ADAMTS8, ADAMTSL3, ADRA1A, ALX3, AMELX, API5, APOL5, ARHGAP1, ARL15, ASIP, ATP1B4, ATXN3L, AVPR1A, B9D1, BMP8B, BTRC, CACNA1E, CACNA1H, CATSPERG, CAV3, CCN4, CCR4,
CCR8, CDKL2, CDY1, CEP164, CEP41, CFAP43, CFAP46, CFAP74, CHRNA6, CLEC4M, CNNM4, CNOT4, COL4A3, CRACDL, CSHL1, CTDSPL, CYP2A7P1, CYP2C19, DHX29, DKFZP434C153, DLG1, DLGAP2, DMRT1, DNAH6, DNAI7,
DRD3, DSTYK, EFCAB11, EFNA2, EML2, ENTREP2, EPB41L4A-DT, EPHA3, ERC2-IT1, ERCC4, ESRRB, F11, FCGR1A, FETUB, FEZ2, FGFR2, FLJ13224, FLJ21369, FOXN3-AS2, FRMD1, GAB1, GBA3, GCM1, GCNT4, GH1,
GH2, GHRHR, GJA4, GLRA1, GLRA2, GNRHR, GOLGA6A, GP6, GPR4, GPR75, GPX5, GRIP1, GRM5, GRM7, GRSF1, GSTK1, GUCY1A2, H2BC12, H2BC5, HAO2, HES2, HIF3A, HMG20B, HOXD1, HR44,
HS3ST3B1, IL27RA, IL5RA, IMPG1, INSL5, IQCK, IREB2, IRF4, IRGC, ITGB1, KALRN, KCNA1, KCNA10, KCNE2, KCNG1, KCNK13, KIAA1654, KIF25-AS1, KIR3DX1, KLHL18, KRT85, LCOR, LHPP, LINC01558, LLPH,
LOC100127886, LPAL2, LRIT1, LRTM1, LY6G6E, MAG, MCPH1, MECOM, MED16, MEX3D, MOG, MPL, MRPS18C, MST1L, MTFR1, MTMR7, MTNR1A, MTRF1L, MYCT1, MYO15A, N4BP2L1, NAA40, NACA, NAG18, NDUFS3,
NEURL1, NF2, NFRKB, NIPAL3, NPHS1, NR2E3, NRDE2, NRSN2, NRTN, OPA3, OPRK1, OR10H2, OR12D3, OR1F2P, OR2F2, OR7E19P, OTOR, OTUB1, PCDH11X, PCDH11Y, PCDHB8, PCIF1, PCLO, PCSK6, PDE6B,
PEX16, PHF24, PIK3R2, PIN1P1, PKD2L2, PLA2R1, PNMT, POLR2A, PPARA, PPEF2, PPIAL4A, PPP4R4, PRKACG, PROZ, PRY, PTPRB, PTTG2, QSER1, R3HDM1, RAB11FIP3, RAB40A, RAB40B, RAB4B, RAD17, RAD21L1,
RAPSN, RARB, RAVER2, RBM48, RCVRN, REPS1, RFX1, RFXANK, RGS12, RHBDL1, RMC1, ROS1, RPAIN, RPL17, RPL22, RPL35, RPL8, RPS14, RPS2P45, RRN3P1, RTN2, S1PR5, SARS2, SCARF1, SCN11A,
SCTR, SDC1, SEC14L3, SEC14L5, SEMA6D, SHPK, SIRT3, SLC12A3, SLC24A2, SLC25A23, SLC2A11, SLC39A9, SLC4A10, SLC9A3, SNX16, SOS2, SRPK2, SSX7, ST7, ST7L, STAB2, STRN, SUOX, SYN3, TACR3,
TAF11, TAF6L, TAS2R13, TAS2R4, TAS2R7, TBL1Y, TCL6, TEX14, TEX15, TKFC, TLE1, TLK1, TLL1, TOX4, TPT1, TRIM62, TRPC3, TRPC5, TRPV1, TRPV5, TSPYL2, TTC21B, TTLL5, TTLL7, TTTY2,
USP2, USP22, USP49, WIPF2, WNT2B, XCR1, ZBTB33, ZBTB6, ZCCHC4, ZFP69B, ZFYVE9, ZKSCAN8, ZMYM4, ZNF132, ZNF154, ZNF221, ZNF335, ZNF355P, ZNF362, ZNF41, ZNF44, ZNF480, ZNF500, ZNF770, ZSCAN32

Down-regulated or lower (300):
HTR6, LINC01565, CD47, HMX1, PYGO1, HPS6, MAN1B1, ELOVL5, MYCNOS, KCNJ5, CHRNE, INF2, CHRNA4, KRTAP1-3, SYNGR1, DRD2, OR2J3, MED9, GNPDA1, MAGEC2, PLEKHG3, LRCH4, EIF4G1, COA1, FBXO40,
KCNAB3, HOXB8, CRX, LILRA2, CRHR1, HCRT, ITSN2, LIG3, AOC2, SEC14L4, BTC, QPCTL, RPUSD2, C2CD5, CNGB3, HS1BP3, AMELY, PCDHGA11, PTAFR, OPRM1, DIAPH1, TRIM32, FBXW10B, GIPR, E2F2,
BCAN, TNK2, CYP11B2, IFNW1, TACR2, KLK14, CETN1, OR7C1, AFF2, PRSS23, HR, IL2, SEMA7A, ADAM18, KIF24, TPSD1, EIF2B1, SCUBE3, RAX, PAX4, IKZF2, ACSM1, LIM2, FDPS, GNB3,
RGSL1, INE1, SVIL, VAT1, PNMA3, CRYBG2, AVPR2, PGM5, FNDC4, KCNQ4, DOCK5, U2AF2, MAP4, SPIN2A, DKKL1, CBL, LIMD1, PSMD4, GTF3C5, C14ORF56, SLC12A4, CADPS, OR1D2, PCDHA6, HCRTR2,
DDX28, GDAP1L1, BTNL2, KIRREL1, MUC3A, LOC100130741, RPL18, HFE, BARX1, ADAM20, TACO1, OSGIN1, SNF8, AMHR2, COPB2, OGFR, AKAP1, NECTIN1, KIAA0319, TTC38, SIRT4, P2RY4, TM9SF3, ANXA2P3, C3orf18,
PRKAA2, IL3, KRT37, OR1A1, POLD4, MOS, DYNLT3, RGS19, ELK4, ZIC4, DGCR5, ANXA2, PRDM9, PTGDR2, CAMK4, TEX13B, RAD51B, CPLX2, TEX13A, PCDHGA1, ITGB5, SPAM1, POU6F1, CCKAR, WDR55,
LRRN2, RBM19, ALS2CL, ICOSLG, KLK13, CCDC22, HRH3, ULBP1, TBKBP1, ARPC1B, RPL12, TUBA1A, SQSTM1, ADRB1, TGM5, TSPO2, PSMB1, TRMO, SIGLEC7, LINC02249, PKNOX1, APC2, SLC4A5, LOC730227, RIN1,
SMG5, OR2J2, ATAD5, ZNF79, CCDC71, ARMC6, SP4, TPI1, IFNA10, TRIM15, HSPBAP1, TRAF3, SERGEF, S100A5, CA5B, DNAAF8, LHCGR, SLC38A2, ZNF235, COG2, APAF1, H4C4, LMAN1L, PDZD7, TAS2R8,
KCNH4, SLC18A3, CSF2, HTR1E, NSUN3, HECW1, GNAT1, PRDM8, NPPA, SLC11A1, HAND2, PCDHGA10, SMOX, OR7C2, KDM4B, RPA2, MTOR, ANKRD36BP2, SHCBP1L, FAM224A, UNC93A, ADAM5, HMGXB3, NADK, DDX5,
C5AR2, TNFSF18, PCDHB1, H2BC15, CNPY4, ZNF460, CTDP1, ZNF484, SDHB, CT62, H2AP, CCDC93, SLC66A1, TERT, KRT19P2, SART3, TAF1, PPP6R1, CDKL5, KCNC3, MTA1, C3orf36, MYL10, RBMXL2, IL13,
ETV7, TERF2IP, BRF1, RTEL1, ECE1, SGPL1, POLG, IGHV5-78, NT5C, SPTBN4, APBB1, S100A3, ADAMTS7, AGAP2, GPR85, PPIA, SRC, LOC57399, PLAA, HOXB3, TAS2R14, KLF6, ABCG4, PRSS22, RAPGEF1,
IFNA21, UFSP2, EIF2B5, CEBPE, RNF39, KIF26B, RND2, SLC6A2, RPS8, SGCD, TIGD6, PPP4R2, C2orf72, POLR1D, XIST, TRMT61A, GRIK2, GRIP2, SIRPB1, RRP1, B4GALT7, OR12D2, IL17A, TLX1, LOC100287483
